CPC019 PC3 24H-BRD-K67090983-10.0
Homo sapiens, Enrichr library LINCS L1000 Chem Pert

Set type: genes differentially expressed after treatment with a drug or compound
Resource: https://clue.io/

Up-regulated or higher (29):
NUBP2, CMAS, DCAF11, NOS3, DLEC1, DMWD, CRY2, HNRNPH3, PHGDH, IFNW1, EPB41L1, CLN8, SLC27A3, HDAC6, CNPY2, CA4, ARHGAP19, CCDC144A, ATP2B1, CDH17, APOE, NR3C1, PRDM16, ANKRA2, CEBPD,
ATF1, CHMP1B, ASMTL, ARHGAP22

Down-regulated or lower (16):
- ABR (ABR activator of RhoGEF and GTPase)
- AMZ2 (archaelysin family metallopeptidase 2)
- ATP8B4 (ATPase phospholipid transporting 8B4 (putative))
- CADM3 (cell adhesion molecule 3)
- CDH4 (cadherin 4)
- CNOT4 (CCR4-NOT transcription complex subunit 4)
- COASY (Coenzyme A synthase)
- DDOST (dolichyl-diphosphooligosaccharide--protein glycosyltransferase non-catalytic subunit)
- EED (embryonic ectoderm development)
- FBN1 (fibrillin 1)
- FGF2 (fibroblast growth factor 2)
- FKBP4 (FKBP prolyl isomerase 4)
- IFNA2 (interferon alpha 2)
- RAB27A (RAB27A, member RAS oncogene family)
- TERF2IP (TERF2 interacting protein)
- TSPAN4 (tetraspanin 4)
